Organism: Chlorocebus sabaeus
Source: BioGRID ORCS
Library: CRISPRn Targeted Library (Flynn, 2021) (CRISPRn, knockout, Cas9)
Format: Pool, positive and negative selection
Genes scored: 890
Analysis: Delta Z scores
Hit criterion: Score.1 (Z-score) < 0.0 AND Score.2 (FDR) <= 0.001 OR Score.1 (Z-score) > 0.0 AND Score.2 (FDR) <= 0.001
Study: Flynn RA (2021), PMID 33743211

Hits (516):
BOLA1 ANTKMT C1orf43 CABIN1 TSPOAP1 HES1 CCDC51 LOC103223888 SH3GLB1 COA8 OXCT1 TOP1MT SDHA APEX1 TIMM23 DDIT4 TMEM126B ACOD1 ATCAY SIAH3 TOMM6 TCHP MRPS31 ALDH7A1 FKBP8
PMAIP1 MRPS16 CCN6 PARS2 RDH13 ZDHHC8 SLC25A51 CCDC109B MICOS10 SLC25A34 OPA3 TIMM8A ARG2 SDHAF3 MCEE ABAT DISC1 SDHAF4 PDE2A ATP8 LOC103231985 PAK5 NDUFA8 FTSJ2 AKR1B15
SPG7 VDAC2 MTX3 PIGBOS1 ATP5MK COX4I2 PDPR TMLHE ABCB10 MRPS14 ACSL6 IFI27L2 STOML2 BNIP3 RNY4 SPNS1 MCAT MRPS33 SLC25A26 RCC1L ATP5F1C CYP2E1 TMEM70 DMGDH SHMT2
CISD3 MMAB DDAH2 FHIT PAK7 CYP11B1 NDUFB7 103222874 UNG TRMT61B IFI6 GPS2 CPT1C NSUN3 MRPL14 ORC1 ISCU MAPK10 TACO1 LETM2 RNASEL NUDT10 YME1L1 ATP5F1E PLD6
AGMAT CMC1 QTRT1 ACE2 BIK HRK BRIP1 ACP6 ATP5F1D BCO2 ATPSCKMT VDAC1 OXR1 RIDA RNY3 ZFYVE1 NSUN4 CYC1 DCTPP1 ALDH5A1 ARMCX3 TIMM13 CMC2 MRPS2 SLC25A12
MRPS18C PPM1K PIF1 NDUFA5 MRPS30 SFXN2 FATE1 SLC25A27 SOX10 DHODH ACSS3 DMPK TIMM17B HCCS C15orf62 TMEM65 COXFA4 SLC25A14 COQ5 HADH ATP5MGL AFG3L2 DNAJA3 GCAT DHX30
MICU3 ALKBH1 COX20 PPP1CC LOC103229287 VARS2 CS MRPL58 ADSS2 TMPRSS2 TOMM5 SLC25A35 SLC25A46 UQCRC1 MIEF2 PNMT BECN1 TARS2 SLC25A10 ATP5MF NLN VRK2 THEM5 NDUFC2 ECSIT
SUCLG2 ME3 PIGY CASQ1 ALDH18A1 PABPC5 RNY5 LETMD1 NDUFS5 DLD ACAD9 SLC9B2 SERAC1 MRPL11 PLN MRPL49 SQOR PTCD2 L2HGDH HSDL1 CASP8AP2 PUS1 RPUSD4 FECH GFM2
DAP3 ND6 HTD2 GK2 URI1 COX11 WDR26 PDP1 FDX1 CAVIN1 PGR LARS2 ACSM1 CDK5RAP1 SCO2 PFDN4 SNN SUGCT KARS1 ALAS2 ATP5PB CABS1 MRPL43 RNF185 SLC25A40
PARG ALDH1L2 TIMM21 SLC8B1 EXOG COX6B2 AFG1L ACSL4 VPS13A ACSF2 XPNPEP3 AGXT2 RNASET2 NDUFB4 COX4I1 SEPTIN4 BCS1L DMAC2L COX10 CHCHD1 AIP ACSL1 SLC25A21 COX19 COX6B1
AKAP10 BCL2L1 COX6C SDHAF2 ARMCX1 ATP5ME TOMM7 MRPL35 FASTKD2 NTHL1 PCCB MPST AADAT TOMM40 CEBPZOS MRRF CHCHD7 C1QBP CLU MRPS25 SLC25A31 NDUFA7 MRPS6 MRPL17 CAPRIN2
GPAT2 SLC25A43 BNIP1 RARS2 NUDT1 SFN ACOT9 FDXR STK11 RMND1 RUMY1 ACADS CNR1 ACADVL FAM162A MRPS24 ATP5MG PET100 UQCC2 MRPL33 AASS ATP5F1B SLC25A13 HK2 RBFA
SLC25A5 ADPRS GFM1 DELE1 TMX2 NUDT9 EARS2 UQCC1 DMAC1 MRPS12 OXSM FEN1 COX16 DHFR2 LRRK2 TIMM10 GATB MRPS18B RNY1 TRMT10C WARS2 MRPS10 MRPL10 ICT1 COX7C
MRPL12 TIMMDC1 103236701 NDUFA9 MTERF3 MRPL40 ABHD10 ACSM3 MTERFD2 COX7B GCDH ACO2 MALSU1 DYNLL1 MRPS9 MTX2 TFAM MIMS1 AARS2 MRPL53 REEP1 MAOA FASTKD5 PGS1 MRPS34
MRPL27 PRIMPOL BOLA3 MRPS5 LOC103243713 IMMT TOMM70A MRPL13 103222875 SAMM50 MRPS26 CAP1 GTPBP3 ND3 TIMM22 LIG3 MRPL23 SHC1 TDRKH MRPL2 UCP2 MRPL19 ROMO1 ATP5PD ATP5F1A
GHITM PET112 MFN2 MRPL15 OAS1 103237701 POLG2 NDUFB9 RPUSD3 AFG2A TIMM9 RPS3 FAM73A SYNE2 ALDH6A1 SARS2 MRPL20 ATP5MJ ATAD3A DEGS1 TOMM70 GFER SLC25A36 SLC25A16 XRCC3
CLPX TFB2M MRPS21 APOOL CIAPIN1 VPS13C MRPL34 PTCD1 TRAK2 KGD4 NFU1 METTL4 MRPL41 FARS2 MRPL47 UBA1 BLOC1S1 MRPS22 NDUFAF7 SLIRP RAD51 HARS2 PDK1 MRPS11 ATPAF2
PTPMT1 RPS6KB1 HSPD1 TRMT5 OGT ERAL1 SLC25A53 NDUFB8 DNAJA1 ARL2 SUCLA2 ELAC2 MTERFD1 IBA57 DARS2 DMAC2 MRPL32 TUFM DNAJC19 SECISBP2 ABCB7 TFB1M SUPV3L1 NGRN TEFM
MRPS23 TMEM126A TAMM41 PFDN2 TXN2 MRPS15 COQ2 SLC25A24 UQCRH SSBP1 DHFRL1 ATP5PO HSPE1 CARS2 REXO2 SUCLG1 STARD7 SFXN4 TSFM HAP1 MRPL55 YRDC ATP5PF ACSL3 POLRMT
PNPT1 MRPL51 MRPL3 MRPL50 TOP3A MRPS27 LOC103247084 NDUFAF1 TIMM17A 103228792 TRUB2 MARS2 NDUFS8 TIMM50 MRPL4 AK6 PTCD3 DLST DHFR TIMM44 MSTO1 TRNT1 YARS2 TOMM20 SURF1
MRPL21 COQ3 COQ4 MRPL57 TRIAP1 MRPS18A WBSCR16 NDUFV2 SOD1 OPA1 NDUFA10 CDK1 CYCS TYMS HSD17B10 MRPS35

Screen: Increased/decreased resistance to virus in Vero-E6|VERO C1008, Virus: Picornavirus EMCV
A custom mitochondrial mini-pool library was used that targeted 810 mitochondrial proteins to screen for the functional impact of factors that likely associate with SARS-CoV-2 RNA. The viral screen identified genes that confer resistance (pro-viral) or sensitization (anti-viral) when targeted by sgRNAs. These are indicated by a positive Z-score for enrichment (pro-viral genes knocked out) or depletion (anti-viral genes knocked out), respectively, with a conservative significance threshold of  FDR =< 0.001.
Cells: Vero-E6|VERO C1008 (African green monkey kidney cell line)
Setup: Virus Exposure, 7 Days, Virus: Picornavirus EMCV
Phenotype: response to virus
